PAN2 (DataSet_04_066)
Homo sapiens, KnockTF

Method: differential expression after knockdown or knockout of a transcription factor or cofactor; direction is not given

Most changed genes, in the source's order (500):
ESR1, NKG7, KRTAP1-5, ZIC3, RPTN, TEX14, VSIG1, HYAL4, KRTAP4-4, LCE2C, PTGER4, KRTAP3-1, DNAH7, CNGA1, SEZ6, GABRA2, IRGM, FGF9, DELEC1, CA4, RNASE1, ACE, GPC5, MAPK10, CDH23,
CD28, CSMD1, TOMM20L, SFTA1P, MMP10, GBX2, GREM2, MUC12, SCGB2A2, RAB19, CCDC33, CHI3L1, NKAIN4, AP3B2, TRPS1, PREX1, HOXD3, LMAN1L, PPEF2, ZMAT1, ABO, ECT2L, ACTC1, NPFF, JPH2,
PAK3, CHRNA4, CARD14, TRIM7, TIMP4, NRG2, EDIL3, SERPINA12, FLJ13224, PXT1, PCBP3, LOC613038, RCAN2, ETV7, SERHL, ALG1L1P, CPA2, ADAMTS17, GSTP1, TULP2, ATRNL1, CHST5, CCN3, SPATA9, ALAS2,
RANBP3L, RIC3, HOXB9, CD8B, APOLD1, HEPHL1, HRH1, MMP23A, TBX1, PRB3, CST5, SLC45A4, GNA15, TXK, C22orf31, COL9A1, OTOF, EPHA4, DLGAP3, MYCT1, NCAN, ERMN, RAB3C, AKNAD1, DPEP2,
C3AR1, CMKLR1, PLD5, CXCR2, GPR132, ZSCAN5B, ZNF521, FAM66C, GDF10, ALG1L2, COL5A1, LGI4, ICA1, CEBPE, ME3, B4GALNT2, LHFPL5, RASGEF1B, PTGES, C5orf46, SAMD14, HAL, SNCAIP, TREM2, RASL10A,
GLRB, MDGA1, IL5, HOXD11, CBFA2T3, RAB33A, SLFN13, TM4SF18, CPA6, SERPINB7, KLHL30, AMZ1, C12orf42, ALDH1A3, RNF133, LOC284344, ADORA1, FAIM2, YWHAH-AS1, DDX11L9, CLUL1, RND3, NRXN3, P2RX3, ADCY4,
KLHL10, PSCA, BEX5, KRTAP5-6, FAM99B, CAMK2A, PRAM1, EPHB3, DNAH3, CYP39A1, CST4, DES, ARG1, LTK, PAX2, CDH17, MTMR8, SACK1E, DNAH11, IL10RA, ADORA3, BATF3, TSKS, FAM194C, DCLK1,
CD101, NMBR, CNTN4, SIGLEC11, C1QL3, HTR3A, CXXC4, KCNS3, CYP4F22, KCNH6, MARCHF10, VWA3A, B3GNT5, BTBD6, RTN4RL1, GJB3, ARC, C10orf55, KRTAP4-7, LOC388242, BCL11A, TYRP1, C1orf94, FOLR3, BOC,
DAAM2, NPTX1, OR6B1, FOSB, MSMP, ANO2, SNPH, FGF1, PRM2, SLC17A3, LGI3, ECEL1, KRTAP5-1, CCND2, PRDM1, LAMB4, ANKRD53, NICOL1, SH2D6, KNDC1, PPFIA4, IRS4, PDZD2, SLC6A3, ABCA12,
NXF3, BANK1, CLSTN2, CRYGC, PGAM2, IL16, S1PR3, TRIM39-RPP21, SRPK3, EGLN3, SLC4A5, KISS1, GABBR2, TMEM86A, CEACAM22P, MYBPH, FAM99A, IRAG2, FHOD3, EGF, FBN2, UGT2A1, CEACAM20, IGFBP1, CCDC74B,
LYPD1, ADAM18, SHROOM4, TRIM54, EPSTI1, CDC42EP3, TNNT2, TNS1, PLPPR3, AGTR1, CACNA1G, TKTL1, MAMLD1, KLF1, RHAG, IL36R, PLA2G4A, ELOVL4, GALR3, KCNC1, GSTM1, GMPR, ZNF365, OSBPL1A, ARK2C,
CPO, SLC22A14, ECE2, SPARCL1, OTOA, SYNPR, PRSS12, F2RL2, FAM170A, SVEP1, SLC39A2, MS4A15, CTNND2, KRT38, C1QTNF4, CTSF, ZNF454, SH2D4B, TRIML2, TDRD6, TPRXL, ADIG, POU3F1, COL14A1, MAP3K5,
COL15A1, CDSN, GPR20, CD177, MAGEA12, FAM138C, PSG2, OR2AE1, RMST, OR9A4, NEFL, SYTL2, H2AC17, FBN3, LAYN, ANGPTL4, SYCE1L, CCDC154, MAGEA2, GAST, KLHL29, RRAD, VMO1, NAP1L2, GLYATL1,
KRT37, SNORA47, MMP25, CUBN, SAMD12, DPYSL3, RASGRP2, SLC4A9, CPNE5, LGR6, MYH11, MUC7, FAM153B, SLC34A3, HBE1, TCF24, ARHGEF37, SEPTIN4, SLC43A3, TXNDC2, DNM3, ECM2, LDHB, SPATA12, GAP43,
ADAMTS14, IGFBP3, LIMCH1, SPI1, PAGE4, OCA2, ADAM2, COL21A1, HOXD13, GDPD2, NAPSB, DOCK10, SLC10A4, AK5, PGM5, GRIN2C, SIGLEC7, ARL14, RYR1, SPANXB1, COL1A1, WNT10B, HTN1, SELPLG, CHAD,
ITGB3, WFIKKN2, AQP6, PFKFB3, CDYL2, NHS, KLRC3, MDFI, IGSF9B, TSSK4, ALDH3A1, SLC26A9, SCIN, FASLG, MYRF-AS1, IFI44, RLBP1, GABPB2, GRIP2, DOK2, CCDC83, NTN3, LINC02880, ZDHHC22, MAGEA9B,
FXYD3, ADAMTS7, TUBB1, KIF6, DDX25, RHOH, SRI, PIP5KL1, AMOTL1, EPHB6, MYLK3, EML5, KSR2, BNIP5, MEG3, PLSCR4, ALPL, CDHR1, SLC1A7, GLIPR2, RUNX3, TRIM6, MDFIC, FGD2, MAGEA2B,
HEATR4, FRZB, OLFM2, ANKRD37, CPEB1, PLSCR5, MAF, EFR3B, SLC26A3, FAM13A, PRSS22, SETBP1, CLDN14, LOX, ACP7, IGFL2, MST1R, PSG8, ZDHHC19, IGLON5, WNT11, CFAP100, GRHL3, PLG, TMEM92,
TANC2, AZGP1P1, UPK1A, MYOM2, ARHGAP6, MCF2L2, CAMK2B, SDK2, SPTB, TRPM5, CFHR2, VNN3P, HRH3, PLCB4, GATA1, SYNGR4, FGF8, EYA4, COL10A1, POF1B, CD93, CSN1S1, CFP, SLC34A1, CCNA1,
RSAD2, PIWIL4, TCN1, KCNH3, GYPC, SULF1, GPR87, PLPP2, FLG, STAC, PRSS35, DRD2, FEZ1, CNKSR2, THRSP, CCDC3, CCNO, TDRD9, HYDIN, MEGF11, PADI4, IFI16, CFAP144P1, MAMDC2, RASEF
